# Gallic acid_MIA PaCa-2

Organism: Homo sapiens
Source: Harmonizome dataset Tahoe Therapeutics Tahoe 100M Perturbation Atlas
Set type: drug perturbation
Association: gene-drug perturbation associations by differential expression of gene following drug perturbation
Measurement: gene expression by RNA-seq

Gallic acid perturbation in MIA PaCa-2 cell line (Tahoe Therapeutics)

Increased expression (100):
CAPRIN2 ERRFI1 STAT1 ITGB1 BCAR3 PTPN12 WWTR1 PSD3 SEMA3A SLC4A7 POTEF F2R DST ENO1 RAB27B KMT2E GPAT3 CENPF EEF2 MKI67 EIF2AK2 BIRC3 ADAR ITPR3 GPRC5A
HIVEP3 RASSF8 VCL SLC20A1 MACF1 PDE10A TRIP12 KTN1 RERE VMP1 PCBP2 TOP2A PLEKHA4 MYH9 TSC22D1 EZR TPM4 PARP14 MT2A UBE2E3 DPYD CFLAR WAC APP RAD51B
ADAM17 ACTG1 HSP90AB1 SLK LUC7L2 RPL3 SFPQ NT5E MCL1 TXNIP XPO1 CCNL1 CKAP5 BARX2 MT1E RFFL UBR4 PRRC2B WARS1 SRRM2 STAG2 UBXN4 DNAJC5 CHCHD3 SRSF11
DYNC1H1 SPRY4 RIGI TBL1XR1 SREK1 SOCS6 ENO2 IGF2BP2 PTP4A2 EIF4G1 PHC3 BZW1 FOSL1 MAT2A ANTXR2 TPM3 IPO7 DNTTIP1 SMURF1 VEGFC SDK1 NIBAN2 IMMP2L FXR1 FERMT1

Decreased expression (100):
HSPA5, TMSB10, GAPDH, VIM, DLG1, RPL35A, TPT1, HSP90B1, RPS6, PTMA, EFNA5, RPS24, EPHA4, RAB7A, RPS8, TNS3, EHBP1, PTPRF, SEMA3C, INTS6, RPL12, HMGA1, MYOF, GBE1, TRIO,
RPL31, RPLP1, RPS23, CANX, IL1RAPL1, FTL, NAP1L1, GNAS, RPS25, RPS29, RPL36A, RPL36, RPL7A, MORF4L2, GNPDA1, RPL37A, RPLP2, VDAC1, KDM3A, TAF1D, SERPINE1, RPL5, RPS27A, RPL26, CLIP2,
LOXL2, HERC4, DENND1A, SLC25A36, RPL17-C18orf32, USP34, RPL9, SRGAP1, CSMD3, EIF1, RPL8, ESYT2, KCNMA1, TMSB4X, RPS19, RPL34, ANKHD1, TM4SF1, TTC3, HSPG2, ERO1A, WSB1, CMIP, RABGEF1, RPL19,
RPLP0, KDM4B, TFRC, CLIP1, DPYSL2, NPR2, RPL38, LRRC49, MBD5, FNIP1, RPS13, MAP1LC3B, RPS10, OGDH, CAVIN1, TIMP2, ZDHHC14, SIPA1L3, RPS28, RPS3, FUS, LYST, RPS15, TAS2R14, HDLBP
